# conessine-2792

Organism: Homo sapiens
Source: Harmonizome dataset CMAP Signatures of Differentially Expressed Genes for Small Molecules
Set type: small molecule perturbation
Association: gene-small molecule associations by differential expression of gene following small molecule perturbation
Measurement: gene expression by microarray

Increased expression (100):
JADE2, HFE, KIT, CD79B, SIDT1, GAD2, PEX16, CCDC40, CAVIN1, ITM2C, EHHADH, PMCHL1, PDE1C, NPIPB3, PLLP, COL1A1, CNTNAP2, RAD52, NOTCH4, DICER1, SLC67A1-AS, GLRA1, CRIP1, CBFA2T2, MIOS,
ADAM22, HSD17B14, NFATC3, RECQL5, SLC2A1, DDX28, SNCG, FAM186A, RFPL1S, RAB6B, CALCOCO1, RAB11FIP3, AR, LAMP1, RBM5, PITX1, CPQ, PRKAR1B, GADD45G, HOXB2, TRIO, PGBD5, ANO2, SAMD4A, CDK13,
TFIP11, RAD54L2, BCO1, CD34, ITPR1, KCNAB2, MAGOH2P, CASP4, SUN1, CYP2C9, PPP1R15A, ZNF76, ARHGDIB, HUS1, CYP3A4, AHSG, ICA1, TJAP1, SOAT2, DPY19L1P1, PPP5C, BTBD8, CACYBP, ART1, ALS2CL,
FFAR2, PLAU, N4BP3, RGS12, FCN2, VPS37A, LLPH, NT5M, GMPR, SMARCA1, EXOSC2, ECPAS, SLC16A4, SLC11A1, PACS1, DESI2, ERN2, AFG2B, NMT2, CASP1, RHBG, NXPH4, GNAT2, KANK1, PLK3

Decreased expression (94):
- ABCA12 (ATP binding cassette subfamily A member 12)
- ADM (adrenomedullin)
- AKAP5 (A-kinase anchoring protein 5)
- ARHGEF16 (Rho guanine nucleotide exchange factor 16)
- ARHGEF17 (Rho guanine nucleotide exchange factor 17)
- ATP8B2 (ATPase phospholipid transporting 8B2)
- BMP10 (bone morphogenetic protein 10)
- CHAC1 (ChaC glutathione specific gamma-glutamylcyclotransferase 1)
- CHKB (choline kinase beta)
- CNGB3 (cyclic nucleotide gated channel subunit beta 3)
- COPS7B (COP9 signalosome subunit 7B)
- COPZ2 (coat protein complex I subunit zeta 2)
- CORT (cortistatin)
- CSF1R (colony stimulating factor 1 receptor)
- CTNNBIP1 (catenin beta interacting protein 1)
- CYP17A1 (cytochrome P450 family 17 subfamily A member 1)
- DGKE (diacylglycerol kinase epsilon)
- DNALI1 (dynein axonemal light intermediate chain 1)
- DYNC2I1 (dynein 2 intermediate chain 1)
- DZANK1 (double zinc ribbon and ankyrin repeat domains 1)
- EHBP1L1 (EH domain binding protein 1 like 1)
- ENTPD5 (ectonucleoside triphosphate diphosphohydrolase 5)
- ENTREP1 (endosomal transmembrane epsin interactor 1)
- EPPK1 (epiplakin 1)
- FBXL7 (F-box and leucine rich repeat protein 7)
- FBXO46 (F-box protein 46)
- FLT4 (fms related receptor tyrosine kinase 4)
- FRAS1 (Fraser extracellular matrix complex subunit 1)
- GAMT (guanidinoacetate N-methyltransferase)
- GLB1L2 (galactosidase beta 1 like 2)
- GSTT4 (glutathione S-transferase theta 4)
- H3C2 (H3 clustered histone 2)
- HDAC5 (histone deacetylase 5)
- IGSF1 (immunoglobulin superfamily member 1)
- INPP5J (inositol polyphosphate-5-phosphatase J)
- KCNMB3 (potassium calcium-activated channel subfamily M regulatory beta subunit 3)
- KREMEN2 (kringle containing transmembrane protein 2)
- LMO2 (LIM domain only 2)
- LOC257152
- MAFG (MAF bZIP transcription factor G)
- MICAL1 (microtubule associated monooxygenase, calponin and LIM domain containing 1)
- MINDY1 (MINDY lysine 48 deubiquitinase 1)
- MRPL41 (mitochondrial ribosomal protein L41)
- MRPS18C (mitochondrial ribosomal protein S18C)
- MUC3A (mucin 3A, cell surface associated)
- MXD3 (MAX dimerization protein 3)
- MYO1E (myosin IE)
- NEAT1 (nuclear paraspeckle assembly transcript 1)
- NFKBIL1 (NFKB inhibitor like 1)
- NRSN2 (neurensin 2)
- NSD1 (nuclear receptor binding SET domain protein 1)
- ODAD2 (outer dynein arm docking complex subunit 2)
- PC (pyruvate carboxylase)
- PGPEP1 (pyroglutamyl-peptidase I)
- PIGQ (phosphatidylinositol glycan anchor biosynthesis class Q)
- PIM1 (Pim-1 proto-oncogene, serine/threonine kinase)
- PIM2 (Pim-2 proto-oncogene, serine/threonine kinase)
- PITPNM1 (phosphatidylinositol transfer protein membrane associated 1)
- PLA2G10 (phospholipase A2 group X)
- PLCB3 (phospholipase C beta 3)
- PLCG2 (phospholipase C gamma 2)
- PNPLA6 (patatin like domain 6, lysophospholipase)
- PPT2 (palmitoyl-protein thioesterase 2)
- PRICKLE3 (prickle planar cell polarity protein 3)
- PTDSS2 (phosphatidylserine synthase 2)
- RALGPS2 (Ral GEF with PH domain and SH3 binding motif 2)
- RASSF8 (Ras association domain family member 8)
- RFNG (RFNG O-fucosylpeptide 3-beta-N-acetylglucosaminyltransferase)
- RGS19 (regulator of G protein signaling 19)
- RHBDF2 (rhomboid 5 homolog 2)
- RIN2 (Ras and Rab interactor 2)
- RNF122 (ring finger protein 122)
- RNF126P1 (ring finger protein 126 pseudogene 1)
- SAYSD1 (SAYSVFN motif domain containing 1)
- SLC5A5 (solute carrier family 5 member 5)
- SMPD2 (sphingomyelin phosphodiesterase 2)
- TCTN2 (tectonic family member 2)
- THNSL2 (threonine synthase like 2)
- TMEM121 (transmembrane protein 121)
- TMEM209 (transmembrane protein 209)
- TMEM51 (transmembrane protein 51)
- TMLHE (trimethyllysine hydroxylase, epsilon)
- TNKS2 (tankyrase 2)
- TPK1 (thiamin pyrophosphokinase 1)
- TUBA3C (tubulin alpha 3c)
- USB1 (U6 snRNA biogenesis phosphodiesterase 1)
- USP19 (ubiquitin specific peptidase 19)
- VAV1 (vav guanine nucleotide exchange factor 1)
- VWA1 (von Willebrand factor A domain containing 1)
- WDR91 (WD repeat domain 91)
- ZMAT5 (zinc finger matrin-type 5)
- ZNF282 (zinc finger protein 282)
- ZNF804A (zinc finger protein 804A)
- ZNF862 (zinc finger protein 862)
